Organism: Homo sapiens
Source: Harmonizome dataset CMAP Signatures of Differentially Expressed Genes for Small Molecules
Set type: small molecule perturbation
Association: gene-small molecule associations by differential expression of gene following small molecule perturbation
Measurement: gene expression by microarray

Increased expression (99):
DDX17, SUPT6H, POU4F1, IFITM1, RAB11FIP3, FOXG1, SIPA1L1, CDK18, HERC5, PTAFR, CD82, PIP5K1A, PGGHG, GPER1, NUP214, ITM2C, STARD8, ATP6V0A4, RANBP3, SLC38A7, KRT15, ZMIZ2, TFEB, IL1RAP, CSF2RB,
DTNA, UMPS, CYP2C9, COL4A6, RBP4, TM4SF1, CREBBP, CDC25C, LIMCH1, GPC1, SLC9A5, KLHL25, SLC6A6, PKD1, IFIT1, PLAGL1, BBLN, GRM2, IFIT5, PPP2R5B, USP46, WSCD1, RAB6B, SYNC, KCNAB1,
REG1B, NPR1, ASIC1, NBL1, CACNA1H, COPA, ELN, CFAP45, PRMT2IP, IRF9, CACNA1A, SRCAP, FGD1, CTIF, CYLD, TRIM29, PRODH, SLC66A1, SDC2, BAIAP3, BAHCC1, OTULINL, UCHL1, VLDLR, DOCK10,
SORBS1, HLA-DPA1, RBM5, PDLIM5, PBX2, DIXDC1, PARP12, ADAMTS13, PPP1R15A, DIO2, CSTF2T, STIM1, THRB, CYP17A1, SAG, SLC1A4, FKBP10, NPC1, GPSM3, SMC1A, AP1S1, ALDOB, HCN2, FLJ11710

Decreased expression (95):
SUV39H2, ZNF442, DNAJC3, ZNF41, FFAR2, TBX19, DCAF13, SERPINF1, NKX3-2, ZNF669, IRF2BP1, ZBTB33, KIAA0894, LOC390998, HOXC4, NOS1AP, HNRNPUL2, POLH, STAG3L1, LOC202181, ZNF350, KIF13A, ERN2, PDK1, HAUS2,
MOGS, RCBTB2, ERCC4, SSR3, ZNF587, SYBU, MTA2, MYOZ3, HYI, INCENP, LMNB1, TSPAN5, CARD8, DCAF4, NFAT5, EIF2S3, SUZ12P1, GRB7, PHC3, USP36, RNF2, PARD6B, TMEM209, FGF23, C14orf93,
ZFHX2, MGC12488, MED18, LYL1, XYLT2, GTF2H3, FLCN, TYRP1, TFF2, TDRD1, TH, DNAJA4, DLST, H3C2, XRCC2, SLC16A10, B4GALT2, ARRB1, GUCY1B2, ADAM15, ATP7A, F2R, PACS1, RIN2, DNALI1,
GUSBP3, TRMT2B, NOCT, EHMT1, PDP1, H4C5, HLA-J, H2AC14, MPHOSPH8, CD8A, ITFG2, TTLL1, ZNF205, ENTREP1, ATP8B1, SLC12A8, PTK6, ETV6, CHPF, FLT4

Gene set: chloroquine-2869
